Organism: Homo sapiens
Source: Harmonizome dataset LINCS L1000 CMAP Chemical Perturbation Consensus Signatures
Set type: small molecule perturbation
Association: gene-small molecule associations by differential expression of gene following small molecule perturbation
Measurement: gene expression by L1000 assay

Increased expression (206):
ARAP1, NPR2, CRIP1, PELP1, TENM4, PCOLCE, FLT3LG, MRC2, SIX1, MVP, TBX6, MED12, CDC42EP4, ASAP3, PKNOX2, TRIM31, PGLS, IFT140, MAP3K6, KIF1C, AP1G2, EPHB6, TM9SF4, PRSS12, CCDC22,
COL5A1, RASSF7, PLEKHF1, GALT, CD226, MAP4, HTRA2, DDAH2, HCFC1R1, COL7A1, TRPV2, SLC2A6, LGALS3BP, RBCK1, CLIP3, LTBP4, METTL25B, RFXANK, SSPN, TRPC4AP, PNPLA6, BAZ2A, HDHD3, SMARCAL1, TNS2,
EXOSC7, WNT5A, SERPING1, COL1A1, PDGFRB, CFTR, OSR2, APOA4, DOK4, LRP1, AMDHD2, TNK2, ARL4D, ECH1, MN1, GAA, NCOR2, TMEM74B, GMIP, SMARCC2, CLNS1A, GABRE, BMP1, CBLC, TBC1D2,
UBE2L6, KCNK15, DNM1, CUEDC2, RARRES2, MPZL1, ACTR1B, RHOC, BGN, UCP2, LRRC61, SOX12, SLC12A8, RALY, ZNF821, CPLANE1, PDZRN3, AEBP1, MAP1S, LIMA1, DYNC2H1, SERGEF, COL6A1, P3H4, CTDSP1,
MYLK3, GBF1, CARM1, LRP4, FBLN2, CD151, IL32, KRT18, POFUT1, LTA, ELF3, PNPO, SPON2, ADRA2C, TMPRSS2, LMCD1, SLC4A2, PKM, SERTAD3, PAOX, WFDC2, MAD1L1, PCBD1, PGGHG, COL16A1,
GOLGA2P5, CTSZ, GSTK1, ARHGEF1, UBL4A, RAI2, VSTM4, ELMO3, ABCA3, SNED1, DNASE1, LTBP2, BCL9, NPAS3, SZT2, ANKZF1, SFSWAP, ITGA5, SLC29A2, OXLD1, NYNRIN, TJP3, ZNF217, RALA, FGF17,
HSPG2, CIB1, PRR14, FCHO1, AHNAK, MAP4K2, MEIS1, CBX1, FBXW4P1, MAB21L1, MGAT4B, H2AC6, EFEMP1, PRICKLE3, LINC01278, ACVR1, MYO9B, INPPL1, MAP7D1, MTUS1, C3orf18, IFI35, VIM, MAVS, GLI2,
LOXL1, IGSF3, ATXN1, PTPRU, SPTAN1, PLAAT4, GLT8D2, CST1, SH3PXD2A, CAVIN3, FAM50A, SLC2A10, MFAP2, LRFN3, ATP9A, NOD2, ABHD2, DVL2, CELSR1, KIAA0040, ZNF415, OVOL2, VPS16, RSF1, TBX1,
RNLS, VAMP5, FHIP2B, FHOD1, TCIRG1, RARG

Decreased expression (232):
MSRA, ADGRA3, HAO2, MCTP1, LGMN, SLC22A6, SLC13A3, LARS1, CRYAA, NPHS2, SERPINB10, MMP8, MS4A3, ZER1, PTH1R, UMOD, FOXE3, CDC6, PGLYRP1, ALDH8A1, DEFA4, PAH, YRDC, AQP2, AKIRIN1,
FBXO5, BPI, CEACAM8, ARSB, MTHFD2L, ODR4, MRPL36, PTRH2, STRAP, PRG2, PROZ, CYP4A11, KCNMB1, SLC12A3, DBF4, CUBN, RNASE3, NECAB2, PARM1, ALKBH1, SLC12A1, SLC5A2, ZNF215, KRT10, USP2,
EPHA5, NOL11, USP29, ISG20L2, GRIN2B, ETF1, NOCT, URB2, CDH3, CEP76, FCGRT, CAMP, RFPL3, TNFSF18, PRPF38B, DDAH1, PTPRO, KCMF1, UBA5, PUM3, SLC22A8, RRM2, LDAH, MCM9, WDHD1,
CADPS2, PTP4A1, STIL, AMD1, GLYAT, HAUS3, MPHOSPH8, BHMT, GPATCH2L, SLC22A2, DGCR5, SLC2A9, GPRC5D, TACC1, AJAP1, ST3GAL6, COTL1, CEBPD, GGH, ADAT1, TFB2M, CNGA1, GBA3, ISCA1, GIPC2,
SEC23B, ENOSF1, USP14, IFNB1, SLC5A12, GTF3C4, SLC22A11, AP1AR, UTP3, SERPINB2, POLQ, CADM3-AS1, STRN, PPP1R12B, CYRIA, PADI2, SMURF2, POLE3, APOM, CEP135, EHD4, PMFBP1, TMED7, DHX15, SMC2,
TENT5C, ALB, BMP8A, SNCA, ANXA3, TGFA, CTSG, HOXA5, SLC7A2, RNF185, RNF138, DHFR, PRAMEF10, CSGALNACT1, LIAS, TMEM33, GLS2, PPM1D, MOCS2, SIRPB1, SNU13, DPP6, RPS6KB1, TRIM37, GRM2,
USPL1, AGPAT5, SSX7, KIF18A, DPYS, SMAD5, MYO16, SCAMP5, ADAM20, EPX, CTSV, ZNF8, ANKRD34C, SLC30A3, QTRT2, CRISP3, ODC1, PIK3CG, PRDM1, SLC25A40, TMEM158, TAAR3P, FBXO28, POLR2D, DERL1,
HSPA13, GAB1, SLC25A37, BCAS2, UBXN2B, NPL, TSPAN13, CLC, GLE1, LMO2, CRCP, RCHY1, TAF1A, SNRK, MYO5A, RPP14, CYP24A1, ALDH4A1, PSMD12, ZNF143, TEX2, GALR3, SLC13A1, TPMT, APOL5,
KIF15, PGM5, BMP2K, RPAP2, ART4, CCNE2, TMSB10, BMAL2, CENPC, CCL14, AUNIP, AFF4, CSTF3, KIR2DS4, KL, ARF4, TEX10, NYX, ZBTB25, ZNF550, ADSS2, SATB2, MOSPD1, DEPDC1, DPP8,
DDIT3, ASB7, IL18RAP, EMC8, R3HCC1L, CDC37L1, KDELR2

Gene list: BRD-K80232129
